Gene list: CPC013 VCAP 6H-st019366-10.0
Species: Homo sapiens
Database: Enrichr library LINCS L1000 Chem Pert
Set type: genes differentially expressed after treatment with a drug or compound
Resource: https://clue.io/

Up-regulated or higher (8):
BABAM2, BMP2K, ARL6IP4, UBE3C, ACTB, DPYD, AAK1, NALF2

Down-regulated or lower (16):
- ALDH9A1 (aldehyde dehydrogenase 9 family member A1)
- ALOX5AP (arachidonate 5-lipoxygenase activating protein)
- ATP8B2 (ATPase phospholipid transporting 8B2)
- BAG3 (BAG cochaperone 3)
- CASP1 (caspase 1)
- CDX1 (caudal type homeobox 1)
- DPF2 (double PHD fingers 2)
- DTNA (dystrobrevin alpha)
- IFNA14 (interferon alpha 14)
- IFNAR1 (interferon alpha and beta receptor subunit 1)
- KHDRBS3 (KH RNA binding domain containing, signal transduction associated 3)
- MARS1 (methionyl-tRNA synthetase 1)
- MPP3 (MAGUK p55 scaffold protein 3)
- MVB12B (multivesicular body subunit 12B)
- OR10J1 (olfactory receptor family 10 subfamily J member 1)
- PRY (PTPN13 like Y-linked)
